# ZNF823

Organism: Homo sapiens
Source: CM4AI KOLF21J CRISPRi Gene Perturbation Atlas, Harmonizome

Up-regulated genes (241):
ABCA10, ABRA, ADH1A, AIPL1, AKR7A3, ALLC, ALX3, AMER2, AMIGO1, AQP9, ARL13A, ASAH2, ASCL5, ATF7IP2, ATG9B, AXIN2, BCAS1, BHLHA9, BLNK, C13orf46, C1orf232, C1QTNF7, C8orf90, CARD16, CCDC116,
CCDC187, CCDC38, CCDC70, CCDC87, CD48, CD70, CD8A, CD96, CDSN, CEACAM7, CFAP141, CFAP77, CHAT, CHRNA6, CIMAP2, CIMIP2A, CLEC7A, CPSF7, CREB3L2, CRYZL1, CTNNA2, CTXN2, CX3CR1, CXCR6, DEGS1,
DMRT1, DNAJC6, DPPA3, DRD2, DVL2, DZIP1, EDDM3A, EFCAB10, EIF2S3B, ELAVL4, ELOVL3, EMILIN2, EOMES, EPHX1, ESRRB, FADS6, FAM135B, FANCA, FBXL22, FEZ2, FGF6, FGFBP2, FRK, FXR1, GCM2,
GFOD1, GGT5, GHR, GLP2R, GMCL2, GNG13, GOLGA6D, GORASP1, GPC3, GRAPL, GRIN2B, GRXCR2, GSG1, GYPE, H2BC1, H4C15, HDAC4, HEMGN, HES3, HHIPL2, HPF1, IFNK, IL17B, IL1R2, IP6K3,
IQCF3, ITGB2, ITIH1, ITIH6, IYD, KCNE2, KCNK3, KLHL22, KLK12, KLRF2, KRT15, KRT17, L2HGDH, LAMP5, LOC124902436, LONRF2, LRP4, LURAP1L, LY6G6C, LYPD4, MAB21L1, MBOAT4, MDFIC2, MDM2, MEOX1,
MLC1, MS4A12, MSLN, MTMR2, MYBPHL, MYF5, NALF1, NELL1, NKX6-2, NOTCH2NLC, NR0B1, NSMAF, NT5DC4, OAS1, OR10AG1, OR11A1, OSGEP, PBOV1, PCDH8, PCDHB12, PCDHGB4, PHYHIPL, PIRT, PLCG1, PLEK,
POTEC, PPP1R27, PPP4R3A, PRDM12, PRSS54, PTPN20, PWWP3A, RANBP3L, RASGRP3, RBM44, REELD1, REP15, RFPL2, RLBP1, RPGRIP1, RS1, RTL9, S100A5, SAMD7, SBSN, SCAF4, SEC14L5, SEPTIN6, SERPINA5, SERTM2,
SGSM2, SHISA8, SIRPA, SLC22A11, SLC24A2, SLC25A27, SLC30A4, SLC38A11, SLC39A5, SLC6A17, SLC6A18, SLCO1C1, SMAD3, SMIM22, SOWAHC, SOX21, SP6, SPAAR, SPAM1, SPDYE9, SPEF2, SPEM1, SPINK4, SPMIP7, SRMS,
SRPX, TACR2, TAF15, TAF9B, TBC1D9B, TBX20, TDRD1, TDRD15, TEX13A, TEX48, TGM7, TIGD6, TMEM275, TMEM86A, TMEM92, TNFRSF18, TNFSF10, TNFSF4, TPRX1, TRAPPC3L, TRIM10, TRIM67, TRPV5, TRPV6, TSPAN16,
TSPAN32, TXNDC2, UBXN10, UIMC1, USP5, VCAN, WDR41, WNT7A, WT1, YIPF7, ZBED6, ZNF492, ZNF662, ZNF672, ZNF771, ZNF831
